Organism: Homo sapiens
Source: CM4AI KOLF21J CRISPRi Gene Perturbation Atlas, Harmonizome

Up-regulated genes (227):
ADRB3, AGTR1, ANKK1, ANXA1, ANXA13, APOL3, AQP1, ARL14EPL, ARR3, ASB9, ASPDH, ASTL, B3GALT4, BBS1, BBS9, BCORL1, C11orf16, C1QTNF8, C1QTNF9B, C3AR1, C8orf90, CACNA2D4, CALHM4, CAMP, CARD6,
CARD9, CATIP, CBLN3, CCDC17, CCDC170, CCDC179, CCDC9B, CCL5, CCNI2, CD200R1L, CD3D, CD80, CD8B2, CDC37, CEACAM8, CENPVL2, CFAP20DC, CFAP97D1, CFB, CFHR4, CIDEC, CIMIP1, CIMIP2B, CLDN5, CLEC20A,
CNGB1, COL6A5, COX7A1, CPLX4, CPSF3, CRY1, CSF3R, CUL1, CYP4A11, DBX2, DCLK2, DDC, DDX60, DEFB107B, DNAI4, DNAJB13, DYTN, ENTHD1, ENTPD8, ERAP2, ERCC5, ERICH4, ESYT1, ETDA, EVA1C,
EXOC3L4, FABP12, FAM135B, FAM216A, FAM81B, FARP2, FGF6, FKBP1C, FMN1, FNDC1, FOXD4L5, FUT6, GCKR, GH1, GJA3, GJB2, GJD4, GJE1, GNAL, GNB1, GOLGA8H, GPR173, GREP1, GTF2E2, H2AC16,
H2BC11, H3-5, HBZ, HCRTR2, HMGCL, HOATZ, HSPB9, IL17RE, IL22RA1, IL5, ITGAD, KCNJ15, KLK3, KNOP1, LACTBL1, LCN9, LHFPL5, LOC124900192, LOC124901449, LRRC24, LRRC72, LYZL4, MAEL, MAK, MAP1LC3C,
MAP7, MAS1, MBOAT1, MCHR1, MINAR2, MISP, MLLT1, MLPH, MMRN1, MS4A4A, MS4A8, MYH7B, NMT1, NOBOX, NOTCH2NLB, NPAP1, NPFF, NPR2, NPR3, NPY, NR1I3, NRAP, NUGGC, OAS2, OR10A6,
OR51L1, OR51M1, OR5AN1, OR7C1, OR9H1, OSM, OTC, OTP, OVCH1, PAIP2, PALLD, PCDHGB3, PEMT, PHACTR3, PHYKPL, PLG, PNMA5, PPDPFL, PPEF2, PPP1R27, PRR35, PTPRH, PURB, QRFP, RAB30,
REV1, RP1, RPEL1, RUMY1, S100A7, SCGB3A1, SDR9C7, SHLD2, SIGLEC5, SIX2, SKIDA1, SLC10A3, SLC25A31, SLC52A1, SMCO3, SMIM22, SMIM43, SOST, SPATA31A5, SSTR5, STX3, STX6, TACC3, TAL2, TCF21,
TEAD1, TECRL, TEX52, TGFBR3, TIMP3, TMCO5A, TMEM156, TMPRSS12, TNFRSF13B, TNIP3, TOMM20L, TP53INP2, TPH1, TPPP2, TRAF3IP2, TRIM15, TSPAN1, TSPO2, TTLL4, TYR, WDFY4, WNT4, ZNF232, ZNF331, ZNF366,
ZNF530, ZNRF3

Silenced gene: QKI
